# Comparative Whole-Transcriptomic Akap-Lbc-Depleted Embryonic GSE67128 1

Organism: Homo sapiens
Source: Enrichr library RNAseq Automatic GEO Signatures Human
Set type: genes differentially expressed between conditions of a GEO RNA-seq study

Up-regulated or higher (250):
ABCG2, AC093616.4, ACADVL, ACTA2, ADAM9, ADAMTS16, ADCY10P1, ADGRA2, AKTIP, ANK1, ANKRA2, APOBEC3B, ARFGEF2, ASTN1, ATG4A, ATP1B1, ATXN1, BAHD1, BCL2L11, BCL6, BMERB1, BSCL2, BTG1, BTG3, C1QL2,
C1S, C2CD5, CACNA2D3, CADM2, CALCA, CAPN2, CARD11, CASP3, CBR1, CCDC150P1, CCR7, CD109, CD164, CD44, CD47, CD99L2, CDC50A, CDH11, CDS1, CDYL2, CEP85L, CFL2, CH25H, CHD2, CHM,
CLDN1, CLIP1, CLU, CMBL, CMPK1, CMYA5, CNOT6, CNRIP1, COL16A1, COL1A2, COL5A1, COL5A2, COL6A1, COL7A1, CORO7, CPE, CPT1A, CPXM1, CSF1R, CTNNA2, CTSA, CTSD, CXXC4, DCLK1, DGKI,
DHRS2, DNAJB5, DOCK2, DOK6, DUSP16, EDIL3, EGF, EGFR, ELAVL2, EMC10, EMP3, ENPP5, EPG5, ERBB3, FAM110C, FBN1, FBXL3, FBXL7, FBXO10, FBXO27, FLNC, FTH1, FTL, GABRA2, GADD45A,
GALNT3, GFRA1, GMCL1P2, GNG3, GNS, GOLM2, GPAT3, GPSM2, GULP1, HEXA, HMGA2, HOOK1, HOXB3, HS3ST1, HS3ST5, HTR2C, HTR7, IDS, IER3IP1, INHBE, INPP5D, IRX4, ITGAV, ITPKB, ITPR3,
JAKMIP1, KATNAL1, KCNAB1, KDM1B, KDM5B, KLHL2, LGALS12, LMO7, LONP2, LRP1B, LRRTM4, LSAMP, MACF1, MAP1B, MAP4K4, MARCHF5, MAT2B, MCHR1, MCTP1, MED12L, MFSD6, MIER1, MIGA1, MKX, MMP11,
MMP14, MRTFB, MTHFD2, MYO5A, NACC2, NCAM1, NECTIN4, NEFL, NEFM, NFASC, NIBAN1, NLGN1, NME8, NMU, NOVA1, NPTXR, NRXN1, NSD3, NUP210, NUTM2F, PAG1, PAM, PANX2, PAQR3, PCDH11X,
PCDHAC2, PCNT, PDCD4, PDE4DIP, PFN2, PI4KA, PKD2L1, PKIA, PKN2, PLAT, PLD3, PLIN2, PLPPR5, PPM1B, PRTG, PTBP2, PTP4A1, QSER1, RASSF2, REV1, RFFL, RNF125, RNF128, RPS6KC1, SACK1F,
SBF2, SEMA5B, SEPTIN2, SH2D3C, SHCBP1, SKA3, SLC39A6, SLC7A11, SLC7A8, SNCG, SORCS1, SORCS3, SP9, SPOCK2, SPP1, STMN4, SULF2, SUN2, SUSD6, SVIL, SYT11, SYTL5, TBC1D8, TCEAL7, TEP1,
TGFB1, THBS2, TMEM200C, TMEM62, TMX1, TNFRSF10D, TNFSF4, TOX2, TP53BP1, TRHDE, TSPAN7, TTBK1, TTC39A, TVP23B, TWF1, UBASH3B, UBE3A, UGT8, USP12, VIM, WDR44, WEE1, ZBTB20, ZNF385A, ZNF703

Down-regulated or lower (250):
AAAS, ABHD12B, ADA2, AGO2, AGPS, AHCYL1, AKAP13, AMOTL2, ANGEL2, ANKRD13C, ANOS1, ANXA6, AP3M2, ARHGAP45, ARHGEF34P, ARL5A, ARLN, ARMCX2, ASAP3, ATE1, ATP6V1A, ATP8A1, ATXN1L, ATXN3, B4GALT2,
BEND4, BLVRA, BRD9, C18orf32, C18orf54, C8orf33, C8orf58, CALB1, CAMSAP2, CATSPERH, CBFB, CCDC117, CCN2, CD2BP2, CDC40, CDCA8, CELF5, CETN2, CHCHD3, CHP2, CLN6, CMTM4, COL6A3, COL8A2, COXFA4,
CRKL, CTD-2537I9.19, CXorf38, CYP26A1, DCAF7, DDX47, DFFA, DHTKD1, DLAT, DNAJC16, DNPEP, DYNLT1, EDC4, EDN1, ELAC2, ELAVL1, ERBB2, ERO1A, EXT1, FAM133B, FAM199X, FBLIM1, FBXO21, FBXO28, FBXW11,
FERMT2, FRAT2, FTO, FUBP3, GABRP, GATC, GID8, GINM1, GLDC, GNAZ, GNB4, GON7, GPC4, GPM6B, GPN1, GRK2, GYG2, HEYL, HHLA1, HNRNPA0, IDH3B, ISG20L2, ITM2C, JAGN1, KANK1,
KAT6A, KCNN1, KCTD18, KCTD20, KDELR1, KIF3A, LHX8, LIN28B, LRP12, LRRC57, LRRK1, MACC1, MAL2, MAP4K5, MAPKAPK3, METTL14, MFAP3, MLLT1, MOB1A, MPV17L2, MRPL37, MRPL42, MTMR12, MYD88, NCBP2,
NCKIPSD, NEO1, NHSL3, NRAS, NSF, NSRP1, NUDCD3, OAS3, ORC2, OSTC, OTX2, OXNAD1, PAIP2B, PALM2AKAP2, PDCD11, PDCL3, PDPN, PEX19, PFKM, PLCB4, PLEKHA3, POLR3G, PRDM14, PREP, PRICKLE1,
PRKX, PRR11, PRUNE1, PSME3IP1, PTK7, PTPN2, RAB38, RABGAP1L, RAC1, RALA, RAPGEF2, RBBP4, RBBP5, RBBP9, RBFOX2, RBMS1, RCHY1, RHPN2, RND1, RNF11, RNF216P1, RNF4, RNF41, RP5-1187M17.10, RPE,
RRM1, RRN3, SAMD4B, SAMHD1, SCGB3A2, SDHD, SEC11A, SET, SF3A3, SGPL1, SH3BP1, SH3GL1, SLC16A9, SLC25A39, SLC35A4, SLC35B4, SLC39A1, SLC61A1, SMIM15, SMO, SORBS3, SPATS2, SPOUT1, STAMBP, STAT5B,
STIP1, STK38L, STRN, STRN3, SYNJ2BP, SYT3, TACC2, TAF2, TAMM41, TBCE, TDRP, TEF, TGFBRAP1, TGOLN2, THAP11, THAP12, TIMM50, TIPE1, TMBIM6, TMEM126B, TMEM158, TMEM167A, TMEM223, TMEM44, TMEM9B,
TNNT2, TOR1AIP1, TPD52, TRIM71, TRMT5, TSPAN18, TSR2, TTC31, TTLL1, TTPAL, TXNDC5, UBIAD1, UQCRC1, VAMP3, VIPR1, VTA1, WDR48, XKR8, XPR1, XYLT1, YAP1, YLPM1, ZFYVE21, ZPR1, ZYG11B

Study: GSE67128
